Organism: Homo sapiens
Source: Harmonizome dataset Tahoe Therapeutics Tahoe 100M Perturbation Atlas
Set type: drug perturbation
Association: gene-drug perturbation associations by differential expression of gene following drug perturbation
Measurement: gene expression by RNA-seq

Increased expression (100):
POTEF, FNDC3B, MYO6, LPP, HSP90AB1, ADAM9, ERBIN, MSN, COPA, GRB10, PTK2, AKAP13, CCNL1, P4HA1, ITCH, VEGFA, LIMCH1, DYRK1A, FUT8, PDLIM5, RNF145, TSC22D2, PCBP2, RBPJ, TRIO,
MKLN1, RALGPS2, TFG, STRN3, ENO2, LDHA, FXR1, PICALM, KMT2C, UBR5, PABPC1, ZFAND3, MACF1, TMF1, MYH9, SEC23A, KDM6A, HNRNPC, PPP4R1, MCU, TBL1XR1, WAC, KMT2E, ZSWIM6, APLP2,
PARD3, TPM3, EIF4G2, WASF2, RCOR1, RAI14, ZNF148, IGF2BP2, PDS5A, KDM5B, HNRNPA1, MXD1, MBNL1, ASH1L, MAP4K5, GPRC5A, GPBP1, PLS3, UBA6, HNRNPDL, SMURF1, UBE2E1, SETD5, HELZ, PTPN12,
FAM13A, ZFP36L1, AKAP9, SRPK2, CCND1, PUM1, SLMAP, CD47, UBE2H, KDM2A, EIF4G1, ATXN2, SMURF2, BBX, PDIA6, RNASE3, ZNF207, RAB1A, FHIP1A, ITGAV, SREK1, MIER1, ACTR3, HNRNPM, RHOA

Decreased expression (100):
- HSPA5 (heat shock protein family A (Hsp70) member 5)
- HSP90B1 (heat shock protein 90 beta family member 1)
- FTL (ferritin light chain)
- GAPDH (glyceraldehyde-3-phosphate dehydrogenase)
- LAMB3 (laminin subunit beta 3)
- TPT1 (tumor protein, translationally-controlled 1)
- RPL35A (ribosomal protein L35a)
- MT2A (metallothionein 2A)
- RPLP1 (ribosomal protein lateral stalk subunit P1)
- RPS8 (ribosomal protein S8)
- RPL34 (ribosomal protein L34)
- S100A6 (S100 calcium binding protein A6)
- TMSB10 (thymosin beta 10)
- RPS3 (ribosomal protein S3)
- RPL23 (ribosomal protein L23)
- RPS19 (ribosomal protein S19)
- ACTG1 (actin gamma 1)
- NDRG1 (N-myc downstream regulated 1)
- RACK1 (receptor for activated C kinase 1)
- EIF1 (eukaryotic translation initiation factor 1)
- RPL12 (ribosomal protein L12)
- RPLP2 (ribosomal protein lateral stalk subunit P2)
- PTMA (prothymosin alpha)
- LAMC2 (laminin subunit gamma 2)
- SDC4 (syndecan 4)
- RPL30 (ribosomal protein L30)
- RPL9 (ribosomal protein L9)
- RPL11 (ribosomal protein L11)
- RPS6 (ribosomal protein S6)
- NAMPT (nicotinamide phosphoribosyltransferase)
- BHLHE40 (basic helix-loop-helix family member e40)
- ELL2 (elongation factor for RNA polymerase II 2)
- SLC38A1 (solute carrier family 38 member 1)
- RPLP0 (ribosomal protein lateral stalk subunit P0)
- RPS29 (ribosomal protein S29)
- AHNAK (AHNAK nucleoprotein)
- SQSTM1 (sequestosome 1)
- RPS27A (ribosomal protein S27a)
- RPL37A (ribosomal protein L37a)
- TMSB4X (thymosin beta 4 X-linked)
- RPL37 (ribosomal protein L37)
- RPL19 (ribosomal protein L19)
- LOC112694756 (uncharaterized LOC112694756)
- ARL6IP1 (ARL6 interacting reticulophagy regulator 1)
- NAP1L1 (nucleosome assembly protein 1 like 1)
- RPL31 (ribosomal protein L31)
- RPS27 (ribosomal protein S27)
- RPL26 (ribosomal protein L26)
- RPL8 (ribosomal protein L8)
- RPS13 (ribosomal protein S13)
- HMGB2 (high mobility group box 2)
- RPL36 (ribosomal protein L36)
- RPS17 (ribosomal protein S17)
- RPL32 (ribosomal protein L32)
- FN1 (fibronectin 1)
- RPL35 (ribosomal protein L35)
- RPS12 (ribosomal protein S12)
- RPS16 (ribosomal protein S16)
- DUSP6 (dual specificity phosphatase 6)
- RAD21 (RAD21 cohesin complex component)
- RPL27A (ribosomal protein L27a)
- RPS21 (ribosomal protein S21)
- RPS20 (ribosomal protein S20)
- HMGA1 (high mobility group AT-hook 1)
- EEF1D (eukaryotic translation elongation factor 1 delta)
- RPL4 (ribosomal protein L4)
- S100A9 (S100 calcium binding protein A9)
- SERPINB1 (serpin family B member 1)
- RPS24 (ribosomal protein S24)
- RPS14 (ribosomal protein S14)
- HNRNPH1 (heterogeneous nuclear ribonucleoprotein H1)
- COXFA4L3 (cytochrome c oxidase associated subunit FA4L3)
- RPL38 (ribosomal protein L38)
- RNF19A (ring finger protein 19A, RBR E3 ubiquitin protein ligase)
- G0S2 (G0/G1 switch 2)
- S100A10 (S100 calcium binding protein A10)
- RPL18 (ribosomal protein L18)
- ITGA2 (integrin subunit alpha 2)
- RPL27 (ribosomal protein L27)
- ISG15 (ISG15 ubiquitin like modifier)
- IFITM3 (interferon induced transmembrane protein 3)
- KLF6 (KLF transcription factor 6)
- ATP5F1E (ATP synthase F1 subunit epsilon)
- TUBB4B (tubulin beta 4B class IVb)
- YBX1 (Y-box binding protein 1)
- ENO1 (enolase 1)
- RPL28 (ribosomal protein L28)
- KIAA1217 (KIAA1217)
- RPL36A (ribosomal protein L36a)
- UQCRB (ubiquinol-cytochrome c reductase binding protein)
- DCBLD2 (discoidin, CUB and LCCL domain containing 2)
- RRBP1 (ribosome binding protein 1)
- NME2 (NME/NM23 nucleoside diphosphate kinase 2)
- IFITM1 (interferon induced transmembrane protein 1)
- CCNI (cyclin I)
- ARF1 (ARF GTPase 1)
- RPS5 (ribosomal protein S5)
- GPX4 (glutathione peroxidase 4)
- LGALS1 (galectin 1)
- CD55 (CD55 molecule (Cromer blood group))

Gene list: Doxycycline (monohydrate)_NCI-H2347
Doxycycline (monohydrate) perturbation in NCI-H2347 cell line (Tahoe Therapeutics)
